Organism: Homo sapiens
Source: Harmonizome dataset Tahoe Therapeutics Tahoe 100M Perturbation Atlas
Set type: drug perturbation
Association: gene-drug perturbation associations by differential expression of gene following drug perturbation
Measurement: gene expression by RNA-seq

Increased expression (100):
- HSP90B1 (heat shock protein 90 beta family member 1)
- GOLGA4 (golgin A4)
- EPS8 (EGFR pathway substrate 8, signaling adaptor)
- TTC3 (tetratricopeptide repeat domain 3)
- CANX (calnexin)
- PABPC1 (poly(A) binding protein cytoplasmic 1)
- ARIH1 (ariadne RBR E3 ubiquitin protein ligase 1)
- P4HA1 (prolyl 4-hydroxylase subunit alpha 1)
- EEF2 (eukaryotic translation elongation factor 2)
- GFPT1 (glutamine--fructose-6-phosphate transaminase 1)
- ESYT2 (extended synaptotagmin 2)
- AKAP9 (A-kinase anchoring protein 9)
- MDM2 (MDM2 proto-oncogene)
- ZCCHC7 (zinc finger CCHC-type containing 7)
- SLC7A11 (solute carrier family 7 member 11)
- HSPA5 (heat shock protein family A (Hsp70) member 5)
- FAT1 (FAT atypical cadherin 1)
- MLEC (malectin)
- LRRC1 (leucine rich repeat containing 1)
- LDHA (lactate dehydrogenase A)
- PCBP2 (poly(rC) binding protein 2)
- HNRNPA1 (heterogeneous nuclear ribonucleoprotein A1)
- DSPP (dentin sialophosphoprotein)
- RBPJ (recombination signal binding protein for immunoglobulin kappa J region)
- ERO1A (endoplasmic reticulum oxidoreductase 1 alpha)
- GOLGB1 (golgin B1)
- KMT2C (lysine methyltransferase 2C)
- BIRC6 (baculoviral IAP repeat containing 6)
- CDK13 (cyclin dependent kinase 13)
- TAF1D (TATA-box binding protein associated factor, RNA polymerase I subunit D)
- GMDS (GDP-mannose 4,6-dehydratase)
- EEF1A1 (eukaryotic translation elongation factor 1 alpha 1)
- CTNNA1 (catenin alpha 1)
- TMF1 (TATA element modulatory factor 1)
- DSCAM (DS cell adhesion molecule)
- MSI2 (musashi RNA binding protein 2)
- BRD2 (bromodomain containing 2)
- CCPG1 (cell cycle progression 1)
- P4HB (prolyl 4-hydroxylase subunit beta)
- SEC31A (SEC31 homolog A, COPII component)
- PIK3C2A (phosphatidylinositol-4-phosphate 3-kinase catalytic subunit type 2 alpha)
- SPAG9 (sperm associated antigen 9)
- KDM3A (lysine demethylase 3A)
- LMO7 (LIM domain 7)
- MON2 (MON2 regulator of endosome-to-Golgi trafficking)
- FHIP1A (FHF complex subunit HOOK interacting protein 1A)
- COPB1 (coat protein complex I subunit beta 1)
- IARS1 (isoleucyl-tRNA synthetase 1)
- ZFAND3 (zinc finger AN1-type containing 3)
- PPFIBP1 (PPFIB scaffold protein 1)
- SMAD3 (SMAD family member 3)
- TAF15 (TATA-box binding protein associated factor 15)
- USP3 (ubiquitin specific peptidase 3)
- PARD3 (par-3 family cell polarity regulator)
- HDLBP (high density lipoprotein binding protein)
- MORF4L2 (mortality factor 4 like 2)
- MARCHF6 (membrane associated ring-CH-type finger 6)
- CALB1 (calbindin 1)
- COPA (coat protein complex I subunit alpha)
- RNMT (RNA guanine-7 methyltransferase)
- DDIT4 (DNA damage inducible transcript 4)
- DYRK1A (dual specificity tyrosine phosphorylation regulated kinase 1A)
- JMY (junction mediating and regulatory protein, p53 cofactor)
- PDXDC1 (pyridoxal dependent decarboxylase domain containing 1)
- SRRM2 (serine/arginine repetitive matrix 2)
- ASCC3 (activating signal cointegrator 1 complex subunit 3)
- NFIA (nuclear factor I A)
- ZC3H11A (zinc finger CCCH-type containing 11A)
- BBX (BBX high mobility group box domain containing)
- WAC (WW domain containing adaptor with coiled-coil)
- UBA6 (ubiquitin like modifier activating enzyme 6)
- UBR2 (ubiquitin protein ligase E3 component n-recognin 2)
- DIAPH3 (diaphanous related formin 3)
- SORL1 (sortilin related receptor 1)
- MED13L (mediator complex subunit 13L)
- MGAT5 (alpha-1,6-mannosylglycoprotein 6-beta-N-acetylglucosaminyltransferase)
- UST (uronyl 2-sulfotransferase)
- KMT2E (lysine methyltransferase 2E (inactive))
- ATXN2 (ataxin 2)
- RAB3GAP1 (RAB3 GTPase activating protein catalytic subunit 1)
- SRP54 (signal recognition particle 54)
- EXT1 (exostosin glycosyltransferase 1)
- CSNK1G1 (casein kinase 1 gamma 1)
- FXR1 (FMR1 autosomal homolog 1)
- SEC24D (SEC24 homolog D, COPII component)
- BRWD1 (bromodomain and WD repeat domain containing 1)
- MYH14 (myosin heavy chain 14)
- FAM13A (family with sequence similarity 13 member A)
- ZNF638 (zinc finger protein 638)
- BTBD9 (BTB domain containing 9)
- PICALM (phosphatidylinositol binding clathrin assembly protein)
- COPB2 (coat protein complex I subunit beta 2)
- SUCO (SUN domain containing ossification factor)
- LUC7L3 (LUC7 like 3 pre-mRNA splicing factor)
- NFAT5 (nuclear factor of activated T cells 5)
- CDK19 (cyclin dependent kinase 19)
- IQGAP1 (IQ motif containing GTPase activating protein 1)
- PSME4 (proteasome activator subunit 4)
- BAZ2A (bromodomain adjacent to zinc finger domain 2A)
- GCC2 (GRIP and coiled-coil domain containing 2)

Decreased expression (100):
- RPLP1 (ribosomal protein lateral stalk subunit P1)
- TPT1 (tumor protein, translationally-controlled 1)
- GPRC5A (G protein-coupled receptor class C group 5 member A)
- RPS19 (ribosomal protein S19)
- RPLP2 (ribosomal protein lateral stalk subunit P2)
- RPL35A (ribosomal protein L35a)
- RPS12 (ribosomal protein S12)
- RPS24 (ribosomal protein S24)
- MYO1E (myosin IE)
- FLNB (filamin B)
- RPL12 (ribosomal protein L12)
- RPS6 (ribosomal protein S6)
- RPLP0 (ribosomal protein lateral stalk subunit P0)
- RPS29 (ribosomal protein S29)
- PKP2 (plakophilin 2)
- RPS25 (ribosomal protein S25)
- RPS23 (ribosomal protein S23)
- RPL37A (ribosomal protein L37a)
- RPL26 (ribosomal protein L26)
- ITGA2 (integrin subunit alpha 2)
- PDE4D (phosphodiesterase 4D)
- PRSS3 (serine protease 3)
- ANXA2 (annexin A2)
- CD55 (CD55 molecule (Cromer blood group))
- RPS8 (ribosomal protein S8)
- RPL9 (ribosomal protein L9)
- RPL36 (ribosomal protein L36)
- RPL31 (ribosomal protein L31)
- KLF6 (KLF transcription factor 6)
- RPS27A (ribosomal protein S27a)
- RPL34 (ribosomal protein L34)
- WWC1 (WW and C2 domain containing 1)
- RPS21 (ribosomal protein S21)
- STAT1 (signal transducer and activator of transcription 1)
- VCL (vinculin)
- KLF3 (KLF transcription factor 3)
- ABHD17C (abhydrolase domain containing 17C, depalmitoylase)
- TXNRD1 (thioredoxin reductase 1)
- MX1 (MX dynamin like GTPase 1)
- C6orf132 (chromosome 6 open reading frame 132)
- RPL32 (ribosomal protein L32)
- AKAP13 (A-kinase anchoring protein 13)
- RPL23 (ribosomal protein L23)
- RPL28 (ribosomal protein L28)
- KRT8 (keratin 8)
- IER3 (immediate early response 3)
- TSPAN8 (tetraspanin 8)
- RPL11 (ribosomal protein L11)
- NT5C2 (5'-nucleotidase, cytosolic II)
- RPS13 (ribosomal protein S13)
- RHPN2 (rhophilin Rho GTPase binding protein 2)
- SERPINB1 (serpin family B member 1)
- RPL5 (ribosomal protein L5)
- SH3RF2 (SH3 domain containing ring finger 2)
- RIGI (RNA sensor RIG-I)
- RPL13A (ribosomal protein L13a)
- EGR1 (early growth response 1)
- RPS3 (ribosomal protein S3)
- RPS17 (ribosomal protein S17)
- SPON1 (spondin 1)
- FOXP1 (forkhead box P1)
- SLC12A2 (solute carrier family 12 member 2)
- RPL38 (ribosomal protein L38)
- RPL19 (ribosomal protein L19)
- RPS27 (ribosomal protein S27)
- ACTN4 (actinin alpha 4)
- S100A9 (S100 calcium binding protein A9)
- IMMP2L (inner mitochondrial membrane peptidase subunit 2)
- RPL37 (ribosomal protein L37)
- MX2 (MX dynamin like GTPase 2)
- RPS16 (ribosomal protein S16)
- TNRC18 (trinucleotide repeat containing 18)
- P3H2 (prolyl 3-hydroxylase 2)
- HNRNPH1 (heterogeneous nuclear ribonucleoprotein H1)
- PARP14 (poly(ADP-ribose) polymerase family member 14)
- EXOC4 (exocyst complex component 4)
- SLC25A3 (solute carrier family 25 member 3)
- TMEM45B (transmembrane protein 45B)
- CENPF (centromere protein F)
- COXFA4 (cytochrome c oxidase associated subunit FA4)
- SLC20A1 (solute carrier family 20 member 1)
- RPL17-C18orf32 (RPL17-C18orf32 readthrough)
- TNFRSF21 (TNF receptor superfamily member 21)
- RPS20 (ribosomal protein S20)
- FOXO1 (forkhead box O1)
- EPHA2 (EPH receptor A2)
- PLSCR1 (phospholipid scramblase 1)
- ATP10B (ATPase phospholipid transporting 10B (putative))
- RPS14 (ribosomal protein S14)
- RPL36A (ribosomal protein L36a)
- COX6C (cytochrome c oxidase subunit 6C)
- RPS15 (ribosomal protein S15)
- RPL35 (ribosomal protein L35)
- RPL30 (ribosomal protein L30)
- OASL (2'-5'-oligoadenylate synthetase like)
- DUSP4 (dual specificity phosphatase 4)
- IFI6 (interferon alpha inducible protein 6)
- RPL27A (ribosomal protein L27a)
- SMARCC1 (SWI/SNF related BAF chromatin remodeling complex subunit C1)
- CLDN4 (claudin 4)

Set: Cytarabine (hydrochloride)_LoVo
Cytarabine (hydrochloride) perturbation in LoVo cell line (Tahoe Therapeutics)
